Silenced gene: CENPX
Species: Homo sapiens
Database: CM4AI KOLF21J CRISPRi Gene Perturbation Atlas, Harmonizome

Up-regulated genes (241):
ABCB11, ACSS1, ACTG2, ADGRG1, ADORA2A, ALDH1A1, ALX3, AMH, ANGPTL3, ANGPTL5, AQP4, ART1, ASCL5, ASIC3, ATP1A4, AWAT2, C22orf31, C22orf42, C7, CASQ1, CBLN3, CBX8, CCDC152, CCL27, CCNB3,
CCR9, CCSER2, CD274, CD34, CDCP2, CES4A, CFAP61, CHD5, CHIT1, CHMP3, CHTF8, CIMAP1D, CLCNKA, CLEC4A, CMPK2, CNGB1, COL19A1, COL1A1, COLEC10, CPHXL, CPLANE2, CPO, CSDC2, CYP24A1, DEFB131B,
DGKE, DKK3, DMRT3, DNAJB7, DRD4, DUSP15, DUXB, DYNLRB2, EDN3, EGR4, EIF2D, ELP3, EMCN, ERGIC1, ETV3L, EXOC1, EXOC3L1, FAM107A, FAM181B, FAM3D, FAT3, FBXO47, FGF7, FGFBP1, FOLR1,
GARIN1A, GARIN6, GAS7, GDPD4, GH2, GK3, GMFG, GNL3L, GNPAT, GOLGA7, GPR150, GPR85, GRK1, GSTM2, GSTT2, GYS2, H2BW1, HCN2, HES2, HGD, HNF1B, HORMAD2, IFI6, IGDCC3, IL12RB1,
IL21R, IL23R, ITGA5, ITGAL, ITGAM, IYD, KATNAL1, KCNN4, KDM4C, KLHL35, KLK3, KMO, LENEP, LMO1, LRG1, LRRC3, LRRN4CL, LRTM3, LY6G5C, LYNX1, MAPK13, MAS1, MEIS1, MIXL1, MOS,
MPDU1, MPP4, MRAP, MROH5, MROH6, MRPL40, MST1, MTNR1B, MYO10, MYO18A, MYOZ2, MYPN, NEU4, NFKBID, NIPSNAP3A, NKPD1, NLRP9, NOTO, NOTUM, NPIPB15, NPIPB9, NPY5R, NRIP2, NTAN1, NUDT18,
NUTM2A, OOSP1, OR13A1, OR14A2, OR1R1, OR2A25, OR5AR1, OR8D4, OR9A4, OTOP2, PACSIN1, PALMD, PCARE, PCDH12, PCDHGA12, PCDHGA3, PCDHGA4, PDE8B, PDF, PDK4, PITHD1, PIWIL1, PLCZ1, POP4, POU5F2,
PRR23A, PRSS54, PRSS55, PTAFR, RABIF, RANBP3L, RFC4, RGS4, RIBC2, RIN1, RNF151, RNF39, RSPH6A, SCN4B, SERPINB5, SERPINI2, SHISA3, SHOX, SIGLEC15, SLC35D4, SLC46A3, SLC4A1, SLC5A1, SMARCC1, SMLR1,
SPACA1, SPATA25, SPATA31H1, SPATA9, SREK1, SULT1A3, SUPT20HL1, SV2B, SYCP1, SYVN1, TACR2, TADA1, TBXT, TEKT2, THEMIS, TIGD3, TJP2, TKTL1, TMA16, TMEM121, TMPRSS11E, TMPRSS11F, TNFSF4, TPH1, UCN,
UGT1A8, UGT2B7, ULBP1, USP1, VN1R2, VOPP1, VSIR, WDFY1, XIRP2, ZACN, ZDHHC11B, ZIM2, ZNF396, ZNF540, ZNF549, ZP3
